Organism: Homo sapiens
Source: Harmonizome dataset Tahoe Therapeutics Tahoe 100M Perturbation Atlas
Set type: drug perturbation
Association: gene-drug perturbation associations by differential expression of gene following drug perturbation
Measurement: gene expression by RNA-seq

Increased expression (100):
- AHNAK (AHNAK nucleoprotein)
- HSP90AA1 (heat shock protein 90 alpha family class A member 1)
- ANXA1 (annexin A1)
- FTH1 (ferritin heavy chain 1)
- POLR2A (RNA polymerase II subunit A)
- XPO1 (exportin 1)
- CDK6 (cyclin dependent kinase 6)
- APLP2 (amyloid beta precursor like protein 2)
- HSPA8 (heat shock protein family A (Hsp70) member 8)
- SPTAN1 (spectrin alpha, non-erythrocytic 1)
- EMP1 (epithelial membrane protein 1)
- MYH9 (myosin heavy chain 9)
- EZR (ezrin)
- VEGFA (vascular endothelial growth factor A)
- UBE2H (ubiquitin conjugating enzyme E2 H)
- MACROD2 (mono-ADP ribosylhydrolase 2)
- MBNL2 (muscleblind like splicing regulator 2)
- HSPH1 (heat shock protein family H (Hsp110) member 1)
- FAT1 (FAT atypical cadherin 1)
- KRT8 (keratin 8)
- DSPP (dentin sialophosphoprotein)
- GPRC5A (G protein-coupled receptor class C group 5 member A)
- AGR3 (anterior gradient 3, protein disulphide isomerase family member)
- PPDPF (pancreatic progenitor cell differentiation and proliferation factor)
- PCCA (propionyl-CoA carboxylase subunit alpha)
- HSP90AB1 (heat shock protein 90 alpha family class B member 1)
- PKM (pyruvate kinase M1/2)
- LCN2 (lipocalin 2)
- DNAJA1 (DnaJ heat shock protein family (Hsp40) member A1)
- PPP1R15A (protein phosphatase 1 regulatory subunit 15A)
- HLA-A (major histocompatibility complex, class I, A)
- B2M (beta-2-microglobulin)
- UBB (ubiquitin B)
- SCNN1A (sodium channel epithelial 1 subunit alpha)
- BRD2 (bromodomain containing 2)
- NEK6 (NIMA related kinase 6)
- SLC3A2 (solute carrier family 3 member 2)
- ENO1 (enolase 1)
- CEMIP (cell migration inducing hyaluronidase 1)
- HMGB2 (high mobility group box 2)
- IMMP2L (inner mitochondrial membrane peptidase subunit 2)
- OGA (O-GlcNAcase)
- KRT18 (keratin 18)
- PPME1 (protein phosphatase methylesterase 1)
- CTSB (cathepsin B)
- SET (SET nuclear proto-oncogene)
- EGLN3 (egl-9 family hypoxia inducible factor 3)
- EEF2 (eukaryotic translation elongation factor 2)
- FGD4 (FYVE, RhoGEF and PH domain containing 4)
- YWHAG (tyrosine 3-monooxygenase/tryptophan 5-monooxygenase activation protein gamma)
- LRRC8D (leucine rich repeat containing 8 VRAC subunit D)
- DENND4C (DENN domain containing 4C)
- MYOF (myoferlin)
- ARRDC3 (arrestin domain containing 3)
- CEACAM6 (CEA cell adhesion molecule 6)
- BCL2L1 (BCL2 like 1)
- NFE2L1 (NFE2 like bZIP transcription factor 1)
- FHIP1A (FHF complex subunit HOOK interacting protein 1A)
- PYGB (glycogen phosphorylase B)
- SDC4 (syndecan 4)
- FTL (ferritin light chain)
- ITGB4 (integrin subunit beta 4)
- SFTPA2 (surfactant protein A2)
- BCAS3 (BCAS3 microtubule associated cell migration factor)
- RPLP1 (ribosomal protein lateral stalk subunit P1)
- BMPR2 (bone morphogenetic protein receptor type 2)
- MDK (midkine)
- FLNA (filamin A)
- DDX3X (DEAD-box helicase 3 X-linked)
- GSN (gelsolin)
- USP53 (ubiquitin specific peptidase 53)
- GALNT5 (polypeptide N-acetylgalactosaminyltransferase 5)
- SLC12A2 (solute carrier family 12 member 2)
- RPS3 (ribosomal protein S3)
- GARRE1 (granule associated Rac and RHOG effector 1)
- HEXIM1 (HEXIM P-TEFb complex subunit 1)
- EEF1A1 (eukaryotic translation elongation factor 1 alpha 1)
- EFNB2 (ephrin B2)
- ATF3 (activating transcription factor 3)
- PCYOX1 (prenylcysteine oxidase 1)
- TEAD1 (TEA domain transcription factor 1)
- AHR (aryl hydrocarbon receptor)
- ADD3 (adducin 3)
- MGAM2 (maltase-glucoamylase 2 (putative))
- RYBP (RING1 and YY1 binding protein)
- NUMA1 (nuclear mitotic apparatus protein 1)
- CALCOCO1 (calcium binding and coiled-coil domain 1)
- CALR (calreticulin)
- KIAA1217 (KIAA1217)
- INTS6 (integrator complex subunit 6)
- GATA6 (GATA binding protein 6)
- STAT3 (signal transducer and activator of transcription 3)
- TNRC6B (trinucleotide repeat containing adaptor 6B)
- CEMIP2 (cell migration inducing hyaluronidase 2)
- APP (amyloid beta precursor protein)
- HSPB1 (heat shock protein family B (small) member 1)
- CD24 (CD24 molecule)
- TFDP2 (transcription factor Dp-2)
- DDR1 (discoidin domain receptor tyrosine kinase 1)
- SORL1 (sortilin related receptor 1)

Decreased expression (100):
GMDS HSPA5 FGFR2 NPSR1 CD2AP FLNB STAT1 GFPT1 ZNF292 PLSCR1 HSP90B1 H1-0 RRBP1 TJP1 GARS1 ATXN1 TPT1 DDX5 TMC5 GOLGA4 PDIA3 DLG1 SMC4 LMO7 RAB7A
SLCO1B3 GAPDH HSD17B12 ASPH MCU EHBP1 PARP14 TAX1BP1 TMEM123 TM4SF1 SPAG9 EIF2AK2 BIRC6 MED13 ARHGAP32 PDIA4 C6orf132 MON2 ANLN CLTC NF1 CD55 TOP2A SEC31A SLC7A11
TNFRSF10B ACACA ARHGAP42 CASK GSK3B DIAPH3 SEL1L DNAJC3 ITFG1 COBL ITGA2 ZFAND3 IARS1 ECT2 XAF1 NFE2L2 PIAS1 KDM4C UGGT2 USP34 SNX9 SLC20A2 EIF4G3 SAMD12 KMT2C
AGAP1 LRRFIP1 RAB1A ANKRD12 ANKHD1 LAMA4 SETX DIAPH2 SCD PUM2 WARS1 CALU PARP4 FAM135A CTNND1 TM9SF3 STK24 PTPN12 WWC1 SYNE2 HDAC9 FNDC3A CUX1 PPFIA1 PABPC1

Gene set: Selinexor _KATO III
Selinexor perturbation in KATO III cell line (Tahoe Therapeutics)
